Compound Moz Dlx5 Craniofacial GSE134608 1
Mus musculus, Enrichr library RNAseq Automatic GEO Signatures Mouse

Study: GSE134608
Set type: genes differentially expressed between conditions of a GEO RNA-seq study

Up-regulated or higher (250):
2610005L07Rik, 3425401B19Rik, 4930447C04Rik, 6820431F20Rik, Aasdh, Abca13, Adcy4, Adgrl3, Aff2, Ahr, AI464131, Ak1, Akna, Angpt1, Arap1, Arap3, Arhgap18, Arhgdib, Arhgef15, Arhgef9, Arid4a, Arid5b, Asph, Atp10b, Atp1a2,
BC064078, Bche, Bmal1, Bmi1, Bnipl, C1qa, Camk1g, Camk2b, Cc2d2a, Ccr1, Cd38, Cdo1, Ces1d, Chuk, Cmah, Cntrl, Col3a1, Col6a1, Col6a3, Commd3, Coxfa4l2, Crebzf, Crispld1, Ctsk, Cysltr1,
D630023F18Rik, Dach2, Dkk1, Ebf2, Eif4a-ps4, Elf5, Epb41l4b, Erlin1, F13a1, Fbxo11, Ferry3, Fgd3, Fgf10, Flrt3, Foxn2, Fubp1, Fubp3, Fuca2, Galntl6, Gas2, Gask1b, Gata2, Gbp7, Gbp9, Gimap4,
Gimap9, Gja5, Gli1, Gls, Gm10052, Gm10233, Gm11847, Gm12346, Gm14419, Gm15387, Gm2004, Gm2026, Gm20691, Gm21092, Gm2223, GM26602, Gm28036, GM28038, Gm3604, Gm5641, Gm7206, Gm8113, Gm8337, Gm9027, Gm9762,
Gstm2, Has2, Hbb-bt, Hbegf, Hccs, Helz2, Hpgd, Hsd11b2, Id2, Ifrd1, Igf1, Il1rl2, Il2rg, Irx3os, Itga4, Itga8, Itgb8, Itih5, Jag1, Kcnq4, Kdg4-ps2, Kitl, Klhl20, Klhl31, Lactb2,
Ldb2, Lgals8, Lgi1, Lipo3, Loxl2, Lratd2, Lrch2, Macc1, Man1a, Mcoln3, Mdfic, Atr, Mospd2, Mpdz, Mpo, Mrc1, Mtbp, Mthfd2l, Mylip, Ndnf, Neb, Nhs, Nkx3-1, Nlrc4, Nme-ps1,
Noc3l, Nopchap1, Notum, Obox3, Olfml3, Oprl1, Pappa, Pax9, Pcdhb17, Pcdhb21, Pcdhga2, Pggt1b, Phlda2, Pitpnm2, Pla2g4a, Pla2r1, Plaur, Plcb2, Plk2, Pnma8c, Pnn, Postn, Ppid, Ppp1r36dn, Psma8,
Psmb10, Ptges, Ptpn6, Pwwp2a, Pxdc1, Tns1, Rassf9, Rnd3, Rnf17, Rnpc3, Robo2, Rpl15-ps3, Rps12, Rps16-ps2, Rps25-ps1, Rps6-ps4, Rps6kb1, Rsu1, Runx2, Scn3a, Scube1, Sec16b, Sec23a, Selenot, Sema3a,
Sema6a, Skap2, Slc24a3, Slc25a26, Slc43a3, Slc9b2, Slitrk6, Smad9, Sncaip, Snrnp48, Speg, Spon2, Stab1, Stab2, Stat6, Strn3, Swt1, Tagln, Tank, Tbce, Me1, Tcim, Tcirg1, Tmed5, Tmem69,
Tnpo2, Trak2, Trappc8, Trf, Txlnb, Ust, Vcam1, Vegfd, Wdr47, Xlr3a, Xlr3b, Xlr4a, Ythdc1, Zbed6, Zcchc10, Zfand4, Zfp268, Zfp326, Zfp608, Zfp808, Zfp976, Zfp979, Zic2, Zic5, Zmynd11

Down-regulated or lower (250):
Eno3, Net1, Lingo3, Csdc2, Gsto1, Bmpr1b, Clstn1, Rps27a-ps3, Fez1, Rpl10, Rpl27, Rgmb, Sem1, Smoc2, Aldh1b1, Grina, Emx2, Gkap1, Prss23, Irx4, Rps20, Epha3, Tkfc, Radil, Rpl15,
Rnf152, Psen2, Cabp1, Cdh15, Dlx4, Dgcr6, Six3, Lhx2, Aipl1, Gpr50, Dclk1, Meak7, Emilin3, Gm5913, Cdh2, Rps7, Mrpl23, Gm6565, Tmem231, Rdm1, Sirpa, Abhd4, Lypd1, Atp5mc2, Prnp,
Nlrp5-ps, Dtx4, Maf1, Apbb1, Gm14760, Col8a2, Coro1a, Zfp36l2, Tspan13, Dpysl4, Ldhb, Rps12-ps3, Galnt16, Gm7331, Pam, Rxfp3, Haus4, Rpl37a, Amigo1, Ophn1, Rps5, Rpl18, Astn1, Lpcat1, Gprc5b,
Rps8, Sema6c, Pcdh8, Vgll2, Gas1, Mylk3, Rgma, Pcolce, Rundc3b, Ypel1, Rps13, Lars2, Trpm1, Ajuba, Sec14l2, Eva1b, Cyp1b1, Ephb6, Nkx2-6, Rnpepl1, Baiap2l1, Tpbg, Tafa4, Osr1, Bmp6,
Gm10288, Nptx1, Ndufb11, Hlx, Gstk1, Tsc22d1, Rpl28-ps1, Rpl23, Cpe, Pnp, Rpl30, Pnma8b, Trabd2b, Rpl37, Nes, Col2a1, Rps21, Rpa2, Scamp5, Tmem59l, Atp8a2, AI854703, Mtmr14, Pebp1, Gm10275,
Kdelr2, Large1, Msc, Magee1, Rbm24, Rpl39, Cdr2l, Igfbpl1, Parm1, Asphd2, Lrig1, Hap1, Pdcd4, Grn, Gpc3, Skida1, Rpl27-ps3, Eef1b2, Enpp2, Foxd1, Hdac5, Aldh1a3, Oaz1, Gm12896, Fam234a,
Cpne2, Rpl8, Gnal, D430041D05Rik, Foxc1, Serpinc1, Smagp, Dlx2, Nudt11, Hoxb3, Rpl29, Dlx3, Gdpd1, Barx1, Lrig3, Qdpr, Lbh, Ildr2, Meis1, Lrrn1, Lonrf2, Itgb5, Nr5a2, AF529169, Atp13a2,
1700020L24Rik, Pitx1, Tril, Dhcr24, Colec12, Osr2, Tmem254, Gbx2, Abhd8, Tbc1d10b, Homer2, C2cd2, Tpm2, Rps6, Ptx3, Gcat, Nr2f2, Lrp3, Smoc1, Slc16a2, Rflna, H2-K1, Dlx1, Sim2, Elmod3,
Eda, Pgbd5, Ptgis, Rplp1, Tshz1, Myo1h, Col9a1, Crabp1, Rab11fip4, Crlf1, Klhl7, Tmbim6, Gria4, Reep1, Adcyap1r1, Vgll3, Tmem121, Tub, Ptgr3, Frat2, Efhd2, Foxo4, Igfbp3, Abhd15, Lpl,
Fads2, Rpsa-ps10, Cttnbp2, Cd47, Tbx1, Btbd2, Vwa1, Sdc2, Fbln5, Arl6ip1, Nr2f1, H2-Ab1, Fam76a, Nap1l2, Slc8a3, Kcnn1, Zmat4, Gal3st3, Fxyd6, Cbln1, Unc5a, Dlx5, Ccn2, Arg1, Rpl38
